# CRCGN014_HEPG2_24H:K23

Organism: Homo sapiens
Source: Harmonizome dataset Carcinogenome Chemical Perturbation Carcinogenicity Signatures
Set type: small molecule perturbation
Association: gene-small molecule perturbation associations by differential expression of gene following small molecule perturbation
Measurement: gene expression by L1000 assay

geldanamycin 2.5 um perturbation at 24 h in HEPG2 (Carcinogenome)

Increased expression (1000):
P4HA2, H2BC21, HSPB1, RRS1, DUSP14, CDK7, ABCC5, FOXJ3, UBE2L6, CDPF1, TXNL4B, FBXO7, CYTH1, TNIP1, GSTZ1, HSPA1A, ABL1, MAP7, TIMP2, ZNF362, DNM1L, BNIP3L, FOXO4, CGRRF1, YPEL5,
USP7, NR3C1, DHRS7, MYO10, TESK1, ASB7, PTK2, FAM20B, FRS2, STK10, BIRC2, SLC35A3, BLCAP, LOC122526780, FBXO11, ADI1, PPP2R5E, VEZT, PHAF1, P2RY10, FASTKD5, PDLIM1, PRCP, BEST2, EED,
ATG16L1, NCOA3, SYNGR3, WASF3, CEBPZ, ATP2C1, EPN3, MBTD1, MYLIP, PTPN1, H2BC12, DSTYK, MAMLD1, P4HTM, IST1, KAT6B, RAB11FIP1, CIRSR, PAK4, PPM1A, GNB5, MOK, HACD3, BCL2L11, STYK1,
IMPG2, AKIRIN1, MLLT11, TENT4A, RAB30, TP53BP2, IL1B, BTBD7, ETV3, CAB39L, MYO5A, P4HA1, PTMS, YIF1B, TIMM50, SEC14L4, CARMIL1, TWSG1, MKRN1, IL21R, SPAG7, VAV3, NDUFAF5, ZNF589, SPRYD7,
PRSS23, KIRREL1, MS4A12, NFATC3, HMHB1, BAG3, GRWD1, CEP97, ABI1, ZBTB7C, AREL1, RTF2, SPTLC2, LBR, VN1R1, CLPX, TRIM56, PRKCD, ADAMTS8, NUP153, TAF13, USP3, TMEM212, MACO1, TAPBP,
PSMD9, TM9SF2, CWH43, CFLAR, ANO10, ST8SIA2, ZDHHC7, LCN2, ZFP69B, EPHB2, AKAP5, CYCS, RNF11, CRX, SARAF, KLRB1, FOXL1, CCDC69, ZNF394, CBR3, MFSD6, TMEM156, CYP2A6, IL3, SACM1L,
PAQR5, INSL5, TEP1, CCDC186, JADE2, AHDC1, TPD52L2, YY1, MYCL, PDE5A, GNAI1, SLC28A2, FABP2, H1-5, P2RX2, IL2, RGPD1, UBE2L3, IGF2R, PURG, KDM5A, B3GALT2, E2F2, RALGPS2, TUFT1,
LRPAP1, EXO5, CNOT8, CACNA2D1, SMG1, ZFHX3, DNAJC28, CYSLTR1, HOXA2, JUP, CYP2A13, MYEF2, SLC35A1, HDAC2, TAPT1, TUBA4B, GHR, FRMPD4, CNGA1, MMP25, MAGIX, BBX, CD22, FLT4, MUC2,
SLC35F2, NIPAL3, TXNIP, FZD2, ANO2, KAT6A, ZNF345, PCYOX1, MON1B, TIMM22, SMIM40, MTRF1L, BCO1, RNF114, DBF4B, ZIC4, NDEL1, MYBL1, HEXIM1, ITGA8, NDUFAF7, RIPK1, CABP2, WLS, NKX2-8,
SLC9A2, SEMA3E, LPA, COQ8B, NCK1, HHLA2, SYTL2, PARP1, PTPN21, DSE, HMGCR, NGRN, VPS53, ASB8, SLC35F5, DIPK1A, DDHD2, EFCAB14, TBR1, MTFR1, UCP1, TAS2R7, PKD2L2, TNFSF18, FEZF2,
CNNM4, SAP30L, KIAA0408, GDI2, FOXB1, ZNF214, PLA2G2F, SYF2, TERF2IP, DGKE, GUCA2B, ZNF254, ZKSCAN4, LITAF, TAF1, RBMS2, CD59, RNF2, TLR3, NUDT13, ZNF16, DENND4C, SCRN3, ROS1, CCNG1,
TMLHE, CDK13, CTNND1, GADD45G, GREB1, SPACA1, SLC25A38, NCK2, GFOD1, SLC11A2, PYGO1, TMCO1, TNFRSF10D, CCNJL, SLITRK2, IFNA6, BAHD1, YME1L1, PDE6A, VPS11, CMTM6, NOTCH1, GLRA1, IL17F, THSD4,
HAPSTR1, ZNF675, TAB2, TBC1D22B, LASP1, PHC3, TFAP2A, MTCH1, NEUROG3, STX17, MBTPS1, IFT22, GEMIN7, TFDP3, LBX1, RNASE7, ZSCAN12, SKAP1, NUAK2, GTPBP8, PLEKHB2, AP1G1, PRKN, RFNG, RAB3B,
BTC, FOXD2, PRKRIP1, DDR1, VPS37C, PPP1R13B, UBE2V1, HCRTR1, ZNF248, CNPY3-GNMT, ARMC9, USP53, TIGAR, GAL3ST1, CD177, SEMA3D, ZNF780B, H2BC14, FOXE3, RGS10, CA4, CD48, ACOXL, PRR5L, ABCC4,
CFAP43, PTPN14, GRHL2, ATG14, RNF125, UBQLN2, QPCT, CYP2A7, CABP5, SGPP2, LRRC49, VAMP3, CCDC144A, DNAJA1, USH2A, KCNA4, SCAI, ZCCHC2, MLNR, CD63, NLGN3, NRDE2, HMG20B, SPOCK3, SETD2,
DMTF1, MSRA, SRD5A2, ATP11B, TMEM109, DAZAP2, MCHR1, F11R, RASAL2, IDS, EDDM3A, ZNF493, HSPA4, PLA2G4A, NEU2, KCNAB3, CAPN9, P3H2, POU1F1, CUX2, TENT5C, POU6F2, BMP3, REL, NSDHL,
RAD21, PLCH1, MED6, NDRG3, GOLGA8F, CHERP, LRRTM4, BCL7B, DERL1, ORC4, NOX3, APOBR, CYTH3, GRM7, AP4E1, ADAMTSL4, UGDH, ATXN7, KIF3A, MXI1, NDUFA5, RGS20, ZNF207, TAS2R9, CFAP45,
PRDX5, SGCB, FSTL4, ZMYM5, AFDN, GEMIN8, GRB14, CAMK1D, GLP2R, GDPD5, GTF2IRD2B, TRAM2, FOXD3, WDR47, DCAF16, ZBTB3, YARS2, MATK, RNASEL, CNGB3, CAMSAP1, GABRA3, VHL, SHB, MEAK7,
FNBP1, DOC2A, IQSEC2, GLB1L2, ERP44, GAN, KCNK12, FBXO22, YTHDF3, ZNF585B, ARL6IP5, PSG5, PLP2, CD160, XCL1, GABRA5, NPHP1, DCAF6, GDF11, DLGAP1, RALB, ELF4, AHNAK, ITM2C, RNF19A,
ZBTB33, LGALS12, GPR85, ZNG1A, MSH3, SOX17, OR3A1, ATP1B1, NCOA2, RCAN3, ENTPD2, LINC02854, SOX12, NXPE4, TRIM49B, CLXN, ENTPD5, B3GALT1, CDC14A, C5AR2, POU4F3, GPR162, PAMR1, SLC6A3, TMEM132A,
KBTBD4, ELAC1, ABT1, NTN1, KHDRBS2, PDCL, FUT1, PRKCE, KCNE1, ASIC2, BMPR2, UBE2E1, PRKX, PPP2R5A, SCN1B, ADGB, PERP, KRT86, USP6NL, CLCA4, STAT3, SPI1, EPB41L4A, VAPB, POU3F4,
SP8, KLHL24, TBX5, ZNF668, PDE6H, PDE6C, GP9, NLK, NHERF2, FBXW11, CFAP68, AMELY, ZNF749, COL4A3, XPO7, KDM3A, MARCHF8, NTAN1, ZBP1, PRDM10, NRXN3, SACK1E, LGMN, EHF, SEMA6C,
CASS4, ZFP2, CEACAM7, KITLG, FPR3, ZNF250, MMP26, SCGB1D1, GMPR, ZNF471, SBDS, MMP2, SH3BP5, OGA, SKP1, ADAM7, RAB4A, CAB39, PHKA1, DDB1, GPR161, SUV39H2, CUL3, GRM8, RSRP1,
SLFN12, ZNF391, USP12, TEX10, ALOXE3, KLRG1, SSTR2, ZNF322, PPARA, H2BC3, TIGD6, ZNF124, ZNF613, KLRC3, ZG16, ZNF234, DRC8, TBL1Y, PRP4K, ZNF660-ZNF197, PRKAG2, MALT1, NR3C2, HUNK, ADRA1B,
MED14, ELOC, EDDM3B, DRC3, CCT8, CCDC30, TRAPPC6A, PLA2G3, FETUB, GABRG3, MAPRE1, PDE4D, EXD3, B3GALT5, COA1, MED25, CRYBA1, KPNA2, CDC42, ZNF227, PSG2, KNL1, HSBP1, SDCBP, PHACTR2,
GTF3C4, SYN3, ZNF549, EMC10, TMSB4X, CASZ1, PYY, VGLL4, MAP3K13, SCN7A, CNTNAP3B, HSD17B11, NPRL3, ACSM3, DCAF10, RLF, SNX3, GPATCH8, KCNH6, MASP1, OXCT1, GFI1B, MOAP1, RAD21L1, MYO1D,
TLL1, PCDHA9, HPRT1, CUL2, DNAI7, GPR63, DNAI2, RAVER2, QSOX1, CD46, OTULINL, HBP1, RAP1A, PDE12, IL10RB, GPR50, KLRC4, SMNDC1, RFPL1, PTTG2, ARHGAP10, DAB2, IFNA2, CCDC121, OR2J2,
PXDC1, PRKAA1, CYP26A1, ACADL, EMC3, PROZ, GPR39, CTCF, SNX7, LRP1B, NRBP1, PLGLB2, LOC124906741, EPHA5, ARL4C, ATRN, TRPC3, SPINT2, TCF21, ARMCX4, DEF8, ISCA1, KRTAP9-9, GALC, PALS1,
MAP1LC3B, COTL1, WNT1, ST3GAL4, PDE11A, KIF24, EOLA1, SPATA31C1, FBRS, SNRNP200, EYA3, GNAI3, EFNA2, UFC1, ZNF440, PPP4R3B, PZP, CYLD, SLC44A4, DNAJC15, KANSL1L, CDC40, ATXN3L, PRDM9, NPVF,
KANSL2, PBOV1, GLRA3, GTF2I, LRRC37A3, PRRG4, EXT1, GRIA1, PLA2G15, LOC100996709, SPATA17, RNF103-CHMP3, CCNB1IP1, TEF, ATXN2L, TFG, DRD3, TRPC7, NR1D2, S100A5, IL26, GPX5, TGFB1, ICOS, PSEN2,
EPPIN, ALOX15B, CETN2, AGRN, OR51E2, FAABTP, MMAB, ZNF674, GNGT1, TAS2R10, SSTR1, CCNF, KDM5B, GABPA, YTHDF1, PCDHGC3, APMAP, OR2B2, CSNK1G3, BCAP31, CREB3L1, TMEM231, FFAR1, G3BP2, BDNF,
MAPKAPK2, FKBP9, IFNAR1, SNIP1, CDKL1, DCAF13, TACSTD2, GUCA2A, USP48, IKZF1, ZXDB, RXFP3, ZSCAN2, PRDM8, MXD4, FGF8, DNAJB6, RPL3L, NRP1, KTN1, POLH, MKRN3, SEMA3C, OPRK1, DNAI1,
FBXL18, BSG, SUN1, TSC22D3, TEX12, ANXA11, RAD51B, GNAT1, GRN, PCDHGA8, ESRP1, UBXN7, COL7A1, PELP1, FASLG, ZKSCAN8, CNKSR2, PARD6B, RAB40A, KPNA5, LPGAT1, STAT5B, SPAG8, ZNF350, HOXB5,
SPTLC3, CNTN5, OSER1, ZNF343, HTR1D, CACNB3, LRIT1, CD40, SNW1, USP24, YY1AP1, GBX2, SSTR3, AGBL5, OR2B6, FAM53C, CRISP1, IFNA8, SPDEF, NRXN1, KCNV2, ATP8A1, GPR173, ELOVL4, DENND5B,
ZMYM2, PACC1, ARFGEF1, DOCK10, TNF, BFSP1, OR2J3, PLEKHF2, OR2H2, AMELX, APOF, IKZF2, DAPP1, THNSL1, ARL17B, CHMP1A, PCDHA3, TSPYL4, H4C7, MLEC, ZNF667, ALOX15, ZBTB1, POM121C, IER5,
GAS6, TMPRSS2, FGD2, RYBP, CDY1, PIGC, ELMO2, WNT7B, RRAS2, COLEC10, ANKMY2, HSPA1L, KLHDC8A, H1-3, ZNF225, LSM14B, TAF7, CSN1S1, GOLGA6B, MCOLN3, ZNF154, HOXB2, MTMR12, ELK4, GPC5,
OR2W1, TULP1, SPICE1, TRPC5, ZNF157, BRINP1, SCGB1A1, TBX6, LLGL2, GPR18, TMEM50A, ZNF80, GFPT1, MAPK10, RASSF8, STAP1, FBXO31, FGD6, ADRA1A, FBXL2, CEMP1, NECTIN1, SOX14, BRS3, PDCD4,
IL7R, UBE2O, ZCCHC10, JRK, FMNL3, MAGEB3, ONECUT1, VAMP8, LMTK2, PRDM13, UBE2G1, POU2F1, ZMYND8, ANKS1B, ZBBX, RANBP10, OPN1SW, PGAP3, KIR3DL3, MSH4, BANK1, HTR2A, RFX3, GSE1, ANKRD44,
SLC7A6, UEVLD, TCF25, VPS26C, SOCS2, CTDSP2, ZCCHC14, PKIG, SCARB2, OR7C1, CTBP2, ACTR8, BRSK2, VENTX, TUT4, ANKRD11, ADGRD2, H2AC25, EIF3L, TRIM11, SEPTIN11, ENTREP2, IL4, RASA4, SUMO1,
BCAS1, OBP2B, TFR2, MNS1, FCN2, RABEP2, PRICKLE3, WBP11, ZBTB38, VANGL1, HRH2, TRIM62, ZNF132, FGFR2, DRD1, ZNF10, ZFX, XCR1, SCN2B, OSBPL1A, STX3, KCNN3, FPGT-TNNI3K, TOR1B, DEFB126

Decreased expression (521):
GALE, PPP2R3C, ZDHHC6, DUSP6, TIMM9, C2CD5, ANKRD10, PLS1, MRPL12, SLC5A6, ABCB6, STUB1, ETFB, HEATR1, MRPS16, AMDHD2, IER3, ASCC3, CETN3, RUVBL1, CHMP4B, DNAJA3, SLC2A6, CCDC86, CNDP2,
TRIB1, TCERG1, TLCD3A, NIT1, STAMBP, INTS3, UBE3C, MYC, LDHD, RSU1, AGL, PYCR1, CPSF4, TSPAN4, DSG2, SCAND1, PLEKHJ1, RXYLT1, POLR2I, ELAC2, AARS1, CDK4, PAFAH1B3, SKIC2, MELK,
TUBB6, FAM216A, CHMP6, NENF, SERPINE1, SUV39H1, HMGA2, PSMG1, CDKN1B, NDUFAF3, ARFIP2, DDB2, CDK1, ICAM1, PREB, RPP38, IFRD2, ACOD1, PIH1D1, QTRT1, CDC20, GNPDA1, NLRP2B, ALG6, MUS81,
CCNA2, ITGAE, NFKBIA, SLC25A13, ICAM2, STX4, POLE2, FGFR4, ICAM3, DHX29, ASF1B, ZBTB35, COG4, LSM6, DFFA, KEAP1, OXLD1, SLC35B1, PAM16, NEK4, NOC3L, CD320, FIBP, THTPA, MYLK,
POLR3K, MSH5, ZNF593, POLA1, ENOPH1, ACADM, APBA3, RELB, GCDH, MCM10, PCK2, MTERF3, SRMS, PMS1, TOP2A, PIGF, RAP1GAP, PUS1, CUTC, CBR1, PSRC1, AURKB, TCFL5, FARSA, EXOSC8,
FANCI, RRP9, RMI1, UBE2A, MTG1, BBS1, VMP1, POT1, CCDC90B, FAH, SRRD, KHDC4, TIPIN, DECR1, SNF8, EBNA1BP2, TXLNA, ZNF83, SNRNP40, ARHGAP1, COA4, RPIA, ACY1, SLC25A10, NCLN,
ZW10, POP5, SUCLA2, MYBL2, MSTO1, CDC7, NDUFAF1, MGP, GMPPB, AKAP8, SLC25A11, FBXL12, CEP55, ORMDL2, HADH, NIPSNAP1, POLG2, PUS7, ZDHHC24, MPV17, THOC6, TSNAX, RWDD2B, LIF, TMEM208,
DNA2, TCTN1, TEDC2, TLR4, SEH1L, AKAP11, DERA, PSMD10, RPA3, TFB1M, OIP5, BCS1L, HGH1, IDE, ZNF200, DHRS4, PMVK, MAPK13, FPGS, GADD45GIP1, CASP8AP2, RFC5, ERAL1, PEPD, POLD4,
PYROXD1, PPP2R3B, GEMIN6, ATP5MC1, METTL22, ASPM, STK25, PFAS, USP11, TIMM10, IPO4, CSTF3, BCKDK, PCYT2, NOL9, GTF2H1, TERF2, KIF14, PARP4, MLST8, ABCE1, RPAP1, MEA1, PEX10, CDK2,
FAN1, GTF2H4, PDCD11, AK6, SUPT20H, DECR2, MSRB1, PRMT3, GLRX, DCK, AP1AR, SLC50A1, NCAPG2, TIMM8B, SPG11, SQSTM1, STX10, GEMIN2, COPS6, PYGL, NPLOC4, COQ4, GPN3, NPM3, ASPSCR1,
MAT2A, SRP54, MYO18A, MRPL46, GYS1, NDUFS8, RFC4, TELO2, DPH2, YARS1, EEF2KMT, CHST2, URM1, DHRS2, EMC9, PPY, PIK3R4, TRMT13, GALK1, PRR3, EGR1, HOOK2, BCCIP, BIRC5, GAA,
ATXN2, NUP88, MXRA8, RMDN1, GPAA1, EXOSC9, GDF15, RPS4Y1, ATAD3A, UCHL5, SLF2, ECH1, PIPOX, CDC45, CHI3L2, CENPS-CORT, SLC30A9, CENPX, EXO1, TTC27, HTRA2, HIRIP3, KIF15, ASL, METTL1,
TBC1D10C, VCAN, HMMR, SPDL1, CDC6, MYBBP1A, S100A13, POLR2L, DNPH1, CYREN, TEX30, PLS3, C1RL, BRCA1, MTO1, MRPS31, MDN1, AKR7A2, UQCRQ, FLOT1, POLR1G, MTX1, MINDY1, MXRA5, LCMT2,
MID1IP1, GTPBP2, STOML1, WDR43, BLM, TIMM44, RNASEH2A, KLF2, TRIP13, SERPINB1, ARHGAP5, ATIC, PCMT1, COQ9, DENND4B, MYG1, RHOB, SNAPC1, NAT9, TARS1, PARN, AGMAT, POLR2G, TOPBP1, KNTC1,
PHF11, TRMT61B, RUVBL2, GATM, MAD2L1, DAZAP1, HEBP1, SPOUT1, RRP12, ISLR, TBP, NACC2, NOP14, PMM2, PAGR1, RAB20, ACADVL, RPS5, ANKRD17, PXMP2, CBR4, NSMCE4A, CYBC1, LOC128031832, YIF1A,
CARD8, LAGE3, NAV2, SLC39A4, SMCO4, NDN, RBM15B, MRPS7, LOC128966622, WDR3, WDR18, HPD, GMPPA, SOX9, DPM2, DHFR, EIF2B4, FAM174C, ANAPC10, SMC6, RBBP4, ATF6, COA3, DDX18, PRKDC,
THOC1, BCL7C, MRTO4, SCCPDH, CCDC92, NADK, TRAPPC12, CTBP1, IBTK, NINJ2, TINF2, RNF126, WASHC3, HYI, NDUFA7, APOB, VARS1, GTPBP3, POLA2, PPP3CB, MYL6B, EIF5AL1, TMCO6, GTF3A, PGAM4,
SLC22A17, BAX, DTYMK, MORC2, NDUFC1, NUP42, NUP155, SLC68A1, DAPL1, UBA1, EIF2B1, DNAJC13, DUSP5, PTPRE, NME3, IFT88, SHMT1, GATB, NDUFV1, BORA, GLOD4, TMEM126B, TBL3, CENPE, APOLD1,
MTMR11, MRPL23, NMI, GTPBP6, RANGRF, WDR77, CX3CR1, MAK16, ABLIM1, PLSCR1, MRPL4, RPS27L, NUTF2, NDUFS6, TRIOBP, GFUS, PPIP5K2, PYCR3, ATP5MF, SLPI, HAX1, PSMB10, AKAP12, GSTM3, TOR1A,
ENDOG, WSB2, ADAMTS1, MRPS33, SLC38A10, PTGES2, ASXL2, FES, BARD1, CCNB1, ZDHHC4, B3GAT3, WDR12, CDK2AP2, DUS1L, ZWILCH, CD151, RPRD1A, ALG5, VWA1, NT5DC2, FIRRM, ARSA, ARMCX3, ZNF189,
FKBP3, ZWINT, TUBG1, SLC16A6, MCTS1, LAD1, SPINK2, PGPEP1, MRPL17, PAX6, APEX2, NAP1L3, APBB3, NARS2, TRIP6, NUP85, WASHC4, MPHOSPH6, AHCYL1, EIF4ENIF1, GAS7
